CEL
Homo sapiens, Enrichr library LINCS L1000 CRISPR KO Consensus Sigs

Set type: genes differentially expressed after knockdown, knockout, mutation or overexpression of the named gene
Resource: https://maayanlab.cloud/sigcom-lincs/#/Download

Up-regulated or higher (244):
ABCG1 ABHD2 ACSL1 ACTA1 ACTC1 ADGRA2 AEBP1 AK1 ALDH1A2 ALDH1A3 ANO1 ANXA10 AREG ATP2A2 B4GALT1 BACH2 BHLHE41 BHMT2 BIN1 BST2 C1QA C1QB C9 CAPZB CBX1
CD14 CD81 CDA CDC20 CDH1 CDKN2A CEACAM1 CEACAM5 CFTR CH25H CHD7 CHMP2A CHP1 CHST11 CKM CLDN3 COG7 COL16A1 COL5A1 COLEC12 COMP CRP CSF1R CX3CR1 CXCL10
CXCL14 CYFIP1 DCPS DDAH1 DIPK1A DNAJA1 DROSHA ECM1 EFNB2 EGR2 EIF1AY EIF3F EIF4G3 ELF3 ENC1 ENO3 EPCAM EPS8L2 EPYC EREG FGF9 FKBP11 FNDC3B FOXO1 GALNT14
GASK1B GBP1 GNAS GPX2 GSN GTF2IRD1 HMG20B HMGCS1 HSP90B1 HSPA1A HSPH1 IER5 IFI27 IFI6 IFIH1 IFIT1 IFIT3 IFITM1 IGF1 IGFBP6 IGLL1 IRF7 ISG15 ISL1 ISLR
JMJD6 JUP KDM5D KLF2 KLF6 KLHL2 KLHL41 KLK10 KLK6 KRT18 KRT7 KRT8 LAMB1 LAMC2 LDB3 LGALS3BP LGALS4 LIMCH1 LOXL1 LY6E MAF MBNL2 MBP MDM2 MEF2C
MET MFAP2 MICAL1 MIF MITF MLEC MLPH MLXIP MMP11 MPPED2 MSRB2 MSX1 MVP MX1 MX2 MXRA5 MXRA7 MYH10 MYH3 MYL1 NCOR2 NDUFV1 NEFM NFKBIE NNMT
NOP53 NPY OAS1 OAS2 OASL OXA1L PABPC4 PBX3 PCOLCE PDE4DIP PENK PFKFB3 PFKP PHLDA2 PIEZO2 PKM PLAAT3 PLAT PLCB4 PLK2 PLPP2 PLXNA1 PODXL POU2AF1 PPFIBP1
PPIB PROM1 PTGIS PUF60 RAPGEF2 RB1 RBPJ RCAN2 RCBTB2 RGS4 RHOBTB3 RIPK4 RPS4Y1 RTN2 RUNX1 SCPEP1 SCRIB SEMA3C SERPINB6 SIDT2 SIGIRR SIRT3 SLC22A1 SLC67A1 SLC75A1
SLCO1B3 SLIT2 SMAD3 SPATS2L SULF1 SYT17 TAF10 TDO2 TDRD7 TENM3 TGM2 THBS1 THBS2 TIMP3 TLR4 TMEM176B TNFSF10 TNIP1 TNNC1 TNNC2 TNNI1 TNNT1 TPD52 TPM3 TRIP13
TRIP6 TSC22D2 TSPAN8 TTN TUBB TUBB2B TWIST1 UBE2L6 UBL3 UGT2B17 VCAN VNN1 VPREB1 XAF1 YBX3 ZEB2 ZFHX4 ZNF106 ZW10

Down-regulated or lower (242):
ABHD4 ABHD6 ACKR1 ACYP2 ADCY3 ADD3 ADI1 ADIRF AHSP AK4 AKR1C3 ALAS2 ALCAM ANKRD6 ANPEP APOB ARHGEF3 ARL2BP ATP10D B3GALNT1 BCL11A BEX1 BID CA2 CA4
CALML5 CAMP CAV1 CCN3 CCNE2 CCNF CD1E CD300A CD40 CD48 CD52 CD99 CDKN1B CEBPA CFD CHI3L1 CHI3L2 CHIT1 CHRDL1 CITED2 CLC CLDN1 CLDND1 CLEC10A CLU
CNIH4 COMMD8 COX7B CPA3 CPB1 CPVL CREM CRISP3 CSGALNACT2 CST7 CSTA CTNNAL1 CTSW CXADR CXCL12 CXCL5 CYBRD1 CYP26B1 CYP4B1 DAXX DBI DCUN1D1 DEFA4 DHCR24 DHRS2
DNAJA3 DNAJC12 DNASE1L3 DRC9 DUSP11 DUSP9 DYNLT1 EAPP EDRF1 ELANE ELOVL4 ELOVL6 EMP2 EPHX1 FABP4 FABP7 FBXO3 FCER1A FEZ1 FGFR2 FGFR3 FKBP1B FRZB FST GATM
GBE1 GHITM GJA1 GLIPR1 GNG11 GNLY GOLT1B GPC3 GRB7 GSTM3 GSTO1 GTPBP8 HBB HBD HELLS HHEX HIKESHI HLA-DOB HOPX IL1R1 INPP5A INSIG1 ITGAE ITK JAG1
KCNG1 KIF2C KLRB1 KRT5 KYNU LGALS2 LGALS3 LMO4 LPL LST1 LTB LTF LY96 LYZ MAD2L1 MCUB MDFIC MGAM MMP9 MNDA MREG MS4A1 MS4A3 MSH2 MT1E
MT1F MT1G MT1H MT1HL1 MT1M MT1X MT2A MYBL1 NDUFB5 NEUROD1 NKG7 NMU NPY1R NQO1 NR0B1 NRN1 NTS OLFM1 ORC1 ORC4 PACSIN3 PARM1 PAX6 PBK PDGFC
PERP PEX11A PEX3 PF4 PID1 PLCB1 POLE3 POMZP3 PPBP PPIF PPOX PPP1R17 PPP1R3C PRKACB PSPH PTPN4 RAB32 RAB38 RAB9A RASGRP1 RGS10 ROBO1 RPA3 RSL24D1 S100A12
S100A7 S100A8 S100A9 SAR1B SCARA3 SERINC5 SERPINB7 SIRPA SLC22A4 SLC24A3 SLC26A2 SLC30A1 SLC31A2 SLC33A1 SLC38A2 SLC6A8 SLCO3A1 SNRPB2 SPARCL1 SPTSSA SRGN SRPX STAR STK17A TBC1D31
TBC1D9 TCEAL1 TFRC TIMM9 TMEM14B TMEM38B TMEM45A TMT1A TNFAIP6 TOB1 TP63 TPSAB1 TPSB2 TRAPPC2 TXNDC9 UST ZBTB18
